Organism: Homo sapiens
Source: Harmonizome dataset CMAP Signatures of Differentially Expressed Genes for Small Molecules
Set type: small molecule perturbation
Association: gene-small molecule associations by differential expression of gene following small molecule perturbation
Measurement: gene expression by microarray

Increased expression (100):
GABARAPL1 THAP10 IL24 BIRC3 NR4A1 MBNL2 ALDH8A1 TNFSF14 BRF2 PRKACB NR4A2 PDE4B PPID ABHD2 ULBP2 AURKA IL1R1 NFKBIA IER5 RELB PILRA CFLAR DKK2 CHORDC1 TRIM23
CD70 CASP1 CSF1 OSM FKBP4 PDE4DIP THBS1 P4HA2 BAG3 DNAJB6 AVIL AREG PCLO NR4A3 PLK4 DNAJA1 FCAR SPATS2L G0S2 DUSP4 TXNIP MAPK14 IFIT1 NECAB2 NFKB2
SIK3 CREM ISG15 DNAJB1 DUSP1 SLC3A2 IFIT2 TRAF3IP3 TNFAIP3 RUBCNL FAS STIP1 LAMB3 MFAP3 IL1RN HSPB1 MICOS10P1 SLC5A3 HSPA8 TNFAIP6 HMOX1 ENGASE PTPN22 SNAP23 FCMR
HSPA4 IFIH1 KYNU ISG20 HSPH1 IFIT3 MBOAT7 GEM HSPA6 EIF5 HOXA1 MCL1 SERPINH1 LPAR1 NXT2 PLSCR1 CHN2 PCDHGA8 DHRS9 AHSA1 N4BP2L2 DNAJB4 ST20 HSPA4L EGR3

Decreased expression (100):
ADM, AGPAT5, APEX1, ASIC1, BCL11A, BRD9, C11orf21, C1orf216, CBFA2T3, CBX6, CBX7, CCDC86, CCNE1, CD14, CEP72, CEP97, CHST12, CIDEB, CTSG, CYP27B1, DHODH, DLEU1, DPY19L2P2, EEF2KMT, EEIG1,
ENTR1, FGL1, FJX1, FUT4, GFI1, GNRH1, GRAMD4, HDHD5, HILPDA, HMGCS1, HYAL3, IFRD2, INSIG1, KBTBD11, KLF11, LILRB4, LPAR6, LRFN4, LRP8, LYL1, MCM3AP-AS1, METTL1, MRPL17, MYC, NFE2,
NIP7, NT5DC3, NTSR1, NXT1, PCOLCE2, PFAS, PMM2, POLR1G, POLR2H, PPAN, PPAT, PRDM13, PRICKLE3, PRR3, PRSS53, PRTN3, PTRH2, PUS7, PWAR5, REXO4, RGS19, RNF44, RRS1, RTL10, RUSC1,
SLC25A22, SLC29A2, SLCO4A1, SNHG3, SQLE, STRA13, TAF4B, TBXAS1, TERT, TIMM9, TLCD3A, TNF, TNFRSF12A, TSPAN32, TSPAN5, TTLL12, TUBA3C, TWNK, UNG, URB2, WDR3, WDR43, ZNF529, ZNF696, ZNF747

Gene list: puromycin-2448
